Organism: Homo sapiens
Source: Harmonizome dataset Carcinogenome Chemical Perturbation Carcinogenicity Signatures
Set type: small molecule perturbation
Association: gene-small molecule perturbation associations by differential expression of gene following small molecule perturbation
Measurement: gene expression by L1000 assay

Increased expression (89):
- GNAI1 (G protein subunit alpha i1)
- ZFP36 (ZFP36 zinc finger CCCH-type)
- VAT1 (vesicle amine transport 1)
- ABCC5 (ATP binding cassette subfamily C member 5)
- P4HTM (prolyl 4-hydroxylase, transmembrane)
- CDPF1 (cysteine rich DPF motif domain containing 1)
- ADRB2 (adrenoceptor beta 2)
- INPP4B (inositol polyphosphate-4-phosphatase type II B)
- NMU (neuromedin U)
- MYLK (myosin light chain kinase)
- NOTCH1 (notch receptor 1)
- HOXA10 (homeobox A10)
- C2CD2 (C2 calcium dependent domain containing 2)
- WDTC1 (WD and tetratricopeptide repeats 1)
- CNPY3 (canopy FGF signaling regulator 3)
- CLPX (caseinolytic mitochondrial matrix peptidase chaperone subunit X)
- PLS1 (plastin 1)
- SFTPB (surfactant protein B)
- RFNG (RFNG O-fucosylpeptide 3-beta-N-acetylglucosaminyltransferase)
- UBE2A (ubiquitin conjugating enzyme E2 A)
- TXNL4B (thioredoxin like 4B)
- GPER1 (G protein-coupled estrogen receptor 1)
- TIMP2 (TIMP metallopeptidase inhibitor 2)
- MVP (major vault protein)
- PPP2R5E (protein phosphatase 2 regulatory subunit B'epsilon)
- ABHD6 (abhydrolase domain containing 6, acylglycerol lipase)
- HMOX1 (heme oxygenase 1)
- RAP1GAP (RAP1 GTPase activating protein)
- RRS1 (regulator of ribosome synthesis 1)
- SPDEF (SAM pointed domain containing ETS transcription factor)
- CGRRF1 (cell growth regulator with ring finger domain 1)
- RAB21 (RAB21, member RAS oncogene family)
- SQOR (sulfide quinone oxidoreductase)
- VGLL4 (vestigial like family member 4)
- ACOT9 (acyl-CoA thioesterase 9)
- POLR1D (RNA polymerase I and III subunit D)
- PSMB8 (proteasome 20S subunit beta 8)
- CEMIP2 (cell migration inducing hyaluronidase 2)
- CEBPD (CCAAT enhancer binding protein delta)
- TIPARP (TCDD inducible poly(ADP-ribose) polymerase)
- SLC75A1 (solute carrier family 75 member 1)
- HEBP1 (heme binding protein 1)
- TXNRD1 (thioredoxin reductase 1)
- EVL (Enah/Vasp-like)
- ID2 (inhibitor of DNA binding 2)
- MYLIP (myosin regulatory light chain interacting protein)
- MEST (mesoderm specific transcript)
- HSD17B11 (hydroxysteroid 17-beta dehydrogenase 11)
- EPS8 (EGFR pathway substrate 8, signaling adaptor)
- YBX1 (Y-box binding protein 1)
- CDKN1B (cyclin dependent kinase inhibitor 1B)
- UGDH (UDP-glucose 6-dehydrogenase)
- PPARG (peroxisome proliferator activated receptor gamma)
- MSX1 (msh homeobox 1)
- POLD4 (DNA polymerase delta 4, accessory subunit)
- KIF20A (kinesin family member 20A)
- NOSIP (nitric oxide synthase interacting protein)
- CRYZ (crystallin zeta)
- MAP7 (microtubule associated protein 7)
- TNRC6B (trinucleotide repeat containing adaptor 6B)
- STAP2 (signal transducing adaptor family member 2)
- TOMM6 (translocase of outer mitochondrial membrane 6)
- HOXA10-HOXA9 (HOXA10-HOXA9 readthrough)
- DUSP6 (dual specificity phosphatase 6)
- TMEM212 (transmembrane protein 212)
- KCNJ2 (potassium inwardly rectifying channel subfamily J member 2)
- NFKBIA (NFKB inhibitor alpha)
- CAVIN2 (caveolae associated protein 2)
- NCOA4 (nuclear receptor coactivator 4)
- BCORL1 (BCL6 corepressor like 1)
- BYSL (bystin like)
- HAND1 (heart and neural crest derivatives expressed 1)
- STXBP2 (syntaxin binding protein 2)
- CYCS (cytochrome c, somatic)
- PACSIN1 (protein kinase C and casein kinase substrate in neurons 1)
- RALB (RAS like proto-oncogene B)
- SNRPC (small nuclear ribonucleoprotein polypeptide C)
- REPS2 (RALBP1 associated Eps domain containing 2)
- DAZAP1 (DAZ associated protein 1)
- CRTAP (cartilage associated protein)
- AP5M1 (adaptor related protein complex 5 subunit mu 1)
- BCL6 (BCL6 transcription repressor)
- CNPPD1 (cyclin Pas1/PHO80 domain containing 1)
- NMRK2 (nicotinamide riboside kinase 2)
- TLR4 (toll like receptor 4)
- SIAH2 (siah E3 ubiquitin protein ligase 2)
- MMAB (metabolism of cobalamin associated B)
- CEMP1 (cementum protein 1)
- OR10H1 (olfactory receptor family 10 subfamily H member 1)

Decreased expression (66):
IARS2, SLC35F2, PLEKHJ1, LDHD, PPP2R3C, DNAJB1, FHL2, PECR, ACAA1, PSRC1, PRPF4, PDZD2, EDEM1, ARID5B, TRIB3, RGS2, OXA1L, SUPV3L1, CDK1, DHCR7, CEBPA, CLTB, AURKB, PSMB10, NCAPD2,
IL4R, TXNDC9, GPATCH2, SPAG4, AKAP8, PARP1, LRPAP1, SEC63, FBXO46, AZGP1, CENPS-CORT, SUV39H1, GLRX2, SLC25A13, AARS1, USPL1, B4GAT1, GPAA1, LSM6, SESN1, ACLY, JMJD4, FGFR4, YKT6, TECR,
TGDS, PYCR3, HDHD3, CORO2A, CASP8AP2, SLC7A5, HMGA2, RBBP5, ZDHHC6, POLR1A, IDH1, ASF1B, CHRNA9, MSH6, USP1, NAT10

Gene set: CRCGN008_HEPG2_24H:N20
TCDD-dioxin 25.0 nm perturbation at 24 h in HEPG2 (Carcinogenome)
